Organism: Mus musculus
Source: Enrichr library RNAseq Automatic GEO Signatures Mouse
Set type: genes differentially expressed between conditions of a GEO RNA-seq study

Up-regulated or higher (250):
Nktr, Miip, Ktn1, Uvssa, Zfp950, Gigyf1, Nisch, Sugp2, Sh2b1, Srrm2, 4833420G17Rik, AC109138.1, Asns, Baz2b, Zfp692, Snrnp70, Akap8, Gdi1, Trim39, Ago3, Tpm1, Arglu1, Cenatac, Akap8l, Il9r,
Inpp4a, Ltk, Golgb1, H2-Q10, Pisd-ps1, Mterf3, Ffar1, Gtpbp2, Anks3, Ppox, Uba7, Ubp1, Rgl2, Nrip1, Ermard, Lrrc45, Oas1b, Trmt2a, Vamp1, Gm6882, Ankrd11, Rufy2, Gramd1a, Rbbp6, Stx16,
Acin1, Taf1d, Ikbkb, Pign, Rmnd1, Man2a2, Asb13, Pan3, Crebzf, Srsf2, Abcb1b, Slc4a8, Slc1a5, Klhl17, Slc2a4rg-ps, Ankrd16, H2-M3, Slc28a2, Gvin-ps6, Supt20, Rnpc3, Cep95, Tagap1, 9430015G10Rik, H2-Q5,
Gvin4, Bclaf1, Dvl1, Dnhd1, Spns1, Ints6l, Rbmx, Clk2, Safb2, Siglecg, Ulk3, Pnpla6, Cdc7, Mprip, Degs2, Gmip, Golga1, Dennd6b, Zcchc7, Clasrp, Pnisr, Leng8, Tmem245, Rabggtb, Luc7l3,
Tnrc6a, 4930503L19Rik, Prrc2c, Nmrk1, Lyrm9, Lgals4, Gm20605, Clk4, Samd9l, Ice2, Cep250, Dock9, Sltm, Fam193b, Pitpnm1, Pnn, Ankrd12, Trim30b, Gm8113, Acap1, Prpf4b, Tet2, Mndal, Zfc3h1, Ogt,
Snapc4, Ahcyl, A630001G21Rik, Gan, Metap1d, Dynlt1c, Chkb, H2-Q4, H2-Q7, Gnl3, Tmf1, Zkscan3, Kmt2a, H2-K2, Pfkfb2, 2410002F23Rik, Atg16l2, Kdm5d, Fbxl12, Ciz1, Prpf40b, Appl2, H2-T10, Hmgb1-ps8, Clk1,
Srrt, Snrnp48, Ap5z1, Upf3b, Rsrp1, Dpp7, Zbtb37, Ppcdc, Dnajc7, Iffo1, Sfi1, Nfat5, Traf3ip3, Nufip2, Mdm4, Stx17, Stap1, Man2c1, Gripap1, Ndor1, Gm17131, Rbm5, Aim2, Dus3l, Cdk16,
Rsrc2, Cep295, AC149090.1, Macf1, Ccnl2, Dclre1c, Carns1, Mdn1, Srpk1, Uckl1, Hnrnpdl, Mink1, Zfp511, Rasgrp2, Mettl25b, Plgrkt, Luc7l, Gm6483, Zmym6, Dennd1c, Dalrd3, Tbce, Rbm28, Huwe1, Srpk3,
Pced1a, Zc3h7a, Ankzf1, Mcoln1, Zscan26, Cntrl, Zfp329, Ccnl1, Prpf39, Brf1, Fnbp4, Srsf5, Dgkq, Dmtf1, Impact, Dpm1, Gabbr1, Nsmf, Alkbh1, Gm21092, Map4k2, Srsf6, Trim26, Rccd1, Paxbp1,
Golga4, Pde1b, Mtx3, Arhgap4, Pisd-ps2, Rbm33, Adamts10, Nxf1, Top3b, Cdk11b, Ifi213, Mapk8ip3, Araf, Ppp4r1l-ps, Psg16, Krit1, Dclk2, Rufy3, Fyco1, Tcirg1, Srsf10, Xdh, Gbp4, Akap9, Eif4a2

Down-regulated or lower (250):
5031439G07Rik, Ccr9, Acss2, Actb, Actg1, Actr3, Add3, Adgre1, Ahcy, AI467606, Anxa1, Arf1, Arf4, Arf5, Arl4c, Arpc3, Arpc5, Atg13, Atp1a1, Atp1b1, Atp1b3, Atp5f1e, Atp6v1f, Banf1, Bcl2a1b,
Bnip3l, Btf3, Calm1, Calm3, Cand1, Capzb, Ccl5, Ccnd1, Ccni, Ccr2, Ccr7, Cct5, Cd2, Cd3d, Cd53, Cd7, Cd8a, Cdc42, Cdkn2d, Chchd2, Chp1, Ckap4, Cmpk2, Coa5, Coro1a,
Cox4i1, Cox6a1, Cox7a2l, Csf1r, Cst3, Ctsd, Cytip, Dazap2, Ddost, Dpm3, Dusp6, Dynlrb1, Dyrk1a, Efhd2, Ehd1, Eif3h, Eif3k, Emp3, Ephx1, Ezr, Fam117b, Fcer1g, Fcmr, Fli1, Flna,
Fn1, Fosb, Gabarap, Gbe1, Glipr2, Gm10288, GM10800, GM15662, Gm8186, Gpd1l, Gpr68, Gpx1, Gsto1, Gzmk, H3f3a, Hba-a2, Hbb-bs, Hbb-bt, Hexb, Hmox1, Id2, Ide, Igfbp4, Igha, Ighv1-22,
Ighv1-53, Igkv1-117, Igkv3-2, Igkv4-57, Igkv6-13, Igkv6-15, Igkv6-17, Igkv6-20, Il18rap, Il2rb, Il7r, Ints5, Ipcef1, Iqgap2, Itgad, Itgax, Itk, Kit, Klf2, Klf6, Klra4, Klrb1c, Klrc1, Klri2, Klrk1,
Lars2, Lat, Lbh, Lbr, Lef1, Lipa, Lman2, Ltb, Lyz2, Maf, Mapk12, Micu1, Mob3a, Mgat2, Mpeg1, Ms4a4b, Myl6, Myo1f, Ncr1, Ndufa2, Nipal3, Nkg7, Notch1, Cnp, Nsg2,
Nup50, Oaz1, Id3, Pabpc1, Pacs1, Padi2, Pcbp1, Pcbp2, Pira2, Pkig, Plcl2, Pld3, Ppib, Ppp1ca, Ppp2r1a, Prf1, Mbp, Prkar1a, Prkcq, Psma6, Psmb1, Psmb4, Ptprcap, Rab1b, Rab8a,
Rac1, Rasa3, Rhoa, Rnasek, Rnf144a, Rpl29, Rpl30, Rpl36al, Rpl41, Rps14, Rps27a, Rps7, S100a10, S100a11, S100a8, S1pr4, Samd3, Saraf, Sbk1, Sell, Selplg, Sema5a, Serinc3, Sf3b5, Siglech,
Sirpa, Skap1, Skp1, Slc35c1, Slfn2, Smap2, Smpdl3a, Snap29, Snrpd2, Snx3, Spg21, Add1, Ssr2, Stk17b, Stk24, Sub1, Supt4a, Surf4, Tagap, Tagln2, Tapbp, Tbc1d2b, Tcp11l2, Tes, Themis,
Thy1, Timm13, Tlnrd1, Tma7, Tmed10, Tmod3, Tmsb10, Tmsb4x, Trbv1, Trbv13-1, Trbv16, Tubb4b, Txk, Uba1, Ubb, Ubl3, Ugt1a7c, Uqcrfs1, Usp25, Vcam1, Vim, Vps26b, Vsir, Zap70, Zfp36l2

Gene set: Novo Dna Methyltransferases Hematopoietic GSE50775 1
Study: GSE50775
